CPC013 PC3 24H-BRD-U37049823-10.0
Homo sapiens, Enrichr library LINCS L1000 Chem Pert

Set type: genes differentially expressed after treatment with a drug or compound
Resource: https://clue.io/

Up-regulated or higher (25):
GULP1, CCKAR, CRTC3, ADH5, ARIH1, SMC1A, UBQLN2, CAPN10, NPM1, COL1A1, CDC14A, CASP6, CREB1, CRBN, DNAJC6, ARMCX6, ACAN, BCAT2, GRID2, GAR1, ENPP1, PTGDR, SNCA, RFX1, CRY2

Down-regulated or lower (27):
- ATP8B4 (ATPase phospholipid transporting 8B4 (putative))
- BLTP1 (bridge-like lipid transfer protein family member 1)
- IFNA14 (interferon alpha 14)
- RNMT (RNA guanine-7 methyltransferase)
- TRAM2 (translocation associated membrane protein 2)
- IL16 (interleukin 16)
- CTSE (cathepsin E)
- TSPAN3 (tetraspanin 3)
- EPHB2 (EPH receptor B2)
- CDKL3 (cyclin dependent kinase like 3)
- CD86 (CD86 molecule)
- OXCT1 (3-oxoacid CoA-transferase 1)
- E2F1 (E2F transcription factor 1)
- GFI1B (growth factor independent 1B transcriptional repressor)
- BCL2L1 (BCL2 like 1)
- GABRG2 (gamma-aminobutyric acid type A receptor subunit gamma2)
- PAFAH1B3 (platelet activating factor acetylhydrolase 1b catalytic subunit 3)
- BCKDHB (branched chain keto acid dehydrogenase E1 subunit beta)
- LHCGR (luteinizing hormone/choriogonadotropin receptor)
- ACTR5 (actin related protein 5)
- ZC2HC1C (zinc finger C2HC-type containing 1C)
- MPP3 (MAGUK p55 scaffold protein 3)
- LYRM1 (LYR motif containing 1)
- CAPNS1 (calpain small subunit 1)
- DCAKD (dephospho-CoA kinase domain containing)
- FLJ42627 (uncharacterized LOC645644)
- CDK7 (cyclin dependent kinase 7)
